RDH13
Homo sapiens, Harmonizome dataset LINCS L1000 CMAP CRISPR Knockout Consensus Signatures

retinol dehydrogenase 13 (all-trans/9-cis). This gene encodes a mitochondrial short-chain dehydrogenase/reductase, which catalyzes the reduction and oxidation of retinoids. The encoded enzyme may function in retinoic acid production and may also protect the mitochondria against oxidative stress. Alternatively spliced transcript variants have been described. [provided by RefSeq, Mar 2009] (NCBI Entrez Gene Database, 112724)

Link: https://ncbi.nlm.nih.gov/gene/112724
Set type: gene perturbation
Association: gene-gene associations by differential expression of gene A following perturbation of gene B
Measurement: gene expression by L1000 assay

Increased expression (250):
RPS4Y1, PCNA, SOX9, KDM5D, EIF1AY, BAMBI, TFF1, BEX1, SLC39A14, CLU, ABHD6, BBOX1, GRIA2, MAP7, MARCKSL1, KCNJ16, CPB1, GATM, MTCL1, TESC, BMP2, RCAN1, CASP2, C1QA, FCGBP,
SLC25A14, DDX3Y, YTHDF1, TYROBP, PNMA2, MMP1, RRBP1, SLC1A3, MEN1, FCER1G, CYFIP2, FRS2, HOPX, SCRG1, PIN1, SLC4A4, NXT2, SPATA20, ITGB2, C1QB, POP5, ARFIP2, PRPSAP1, NOP56, IMPA2,
TLK2, ADM, GFAP, GPM6A, CPVL, TENT5A, IL32, TCTA, AGT, LRP2, ANOS1, CEBPA, GJA1, TM4SF1, QDPR, LRRC59, TMEM106C, TNFAIP6, PDZK1, CST3, CST7, SRC, ALOX5AP, GBP1, KIF2C,
SIK1, GSAP, PFKL, FAM30A, TMEM14A, FAM107A, NT5DC2, NKG7, RHOB, TIMP4, MKKS, DNAJC12, PDLIM2, PRF1, FABP7, COX17, AGTR1, SNX5, SORBS3, HSPB8, AQP4, SNX10, CRYAB, JMJD6, LASP1,
PAX6, AMDHD2, SNRPB, VSIG4, ACD, SLC47A1, DAB2, CXCL9, BGN, NXT1, FMO2, TSPAN13, CALR, CA9, KBTBD11, NMB, TPI1, ACAA2, MAST4, CA12, USP9Y, SNX11, PFN1, MUC5AC, POGK,
SUMO3, COMMD3, ZNF83, UCK2, COXFA4L2, RSAD1, SEPTIN4, HBB, ATP6V0E2, DLG5, SPINK2, VCAM1, LYZ, TRIM37, INSM1, RAB4A, SH3BP4, KAZN, CTPS1, LGALS2, RPS27L, DENND5A, SLC17A3, NOVA1, GOLGA8H,
GAP43, CXCL10, SLC22A5, TTC39A, TFEC, CA2, SLCO4A1, DKK1, GZMA, TBXA2R, CTNND2, RPL36, NEDD9, PCSK1, EIF5A, MGAM, TRIM44, DENND4B, RNFT1, BTBD3, PFKP, RBCK1, ENPP1, HNRNPL, PGF,
PSMD10, USH1C, HCP5, ANXA13, ADARB1, HAUS7, PANK2, RABAC1, MARCHF3, TLCD3A, DLGAP4, NRCAM, FLT3, NQO2, TNFRSF10B, NSFL1C, MB, NDUFC1, PTN, CXCL11, CDS2, KLF5, P2RX4, OXTR, ASNS,
TGFB1, MEIS1, OGFOD3, HPCAL1, WEE1, MUC5B, SLC25A1, TMEM214, CENPB, FUT8, ABCA2, ANKRD27, RBM34, MAPT, IDH3B, SPRING1, MXRA7, FLOT1, TTC38, NIT2, HGD, OLIG2, LSM4, NKX2-2, RANBP1,
MRPS7, LXN, IL18RAP, ATP5MC1, SLA, ENTPD6, MORF4L2, TESK1, GCH1, PACSIN3, ALDH18A1, PILRB, TLE4, LGALS4, FRZB, SLAMF7, ACTB, CRABP1, THOC1, STX8, PADI2, CASP10, PMP2, MRPS2, RHOBTB1

Decreased expression (248):
SCNN1A, XIC, ALDH1A3, GULP1, S100A9, S100A8, CYP1B1, SEMA3C, PPL, IGF1, KLK6, S100A2, KLK10, FZD6, LEF1, EMP2, SERINC5, CST6, IARS2, CILP, NEAT1, G0S2, IL1R1, ADD3, TCEAL9,
OSR2, IL7R, TFPI2, ISLR, S100A7, ADGRG2, FN1, CEACAM6, MAGEA3, CLIC5, MYO5C, OLFM4, SC5D, CDH1, SERPINF1, NR2F2, EIF5B, MKNK2, CPM, PLAT, STEAP1, NVL, CD55, TOX3, CD9,
MAL, GREB1, MITF, CTSK, FABP4, ZFP36L1, CTDSPL, GDE1, SFRP1, ARPP19, ROBO1, RAD23B, SEMA3A, PDGFRA, PCCA, POU2AF1, TXNDC9, LEPROT, VCAN, GPRC5A, TMC5, KLK11, CCP110, CHP1, RCBTB2,
CIAO3, LRRFIP1, TSPYL5, THBS4, NT5E, EYA1, GREM1, MAGEA12, ADH1B, KRT7, GCHFR, SFRP4, CLEC11A, PLN, CLCA4, WFDC2, DPYD, GSPT2, ID1, SLC25A46, ESR1, FAM120A, MPO, ADGRL2, ELOVL5,
TBC1D8, CCL20, OSBPL8, CARMIL1, SRD5A1, ELK3, SCGB2A1, H1-0, MPZL2, PIK3IP1, SMC1A, ARMCX1, LCN2, NXN, KRT6A, BCHE, NDN, CLGN, SPON2, ZNF589, RBM3, RAB38, PDE10A, OGN, SLPI,
COQ8A, RAB11FIP2, THBS1, KRT23, MOXD1, RDH11, CCL19, NDE1, CRABP2, CD59, NAT1, LDB3, RHCG, ZNF185, PTGES, ALDH1A2, ZNF217, ACSL1, TAX1BP1, SGMS1, DCN, ZNF281, TIMP3, MME, NUPR1,
SERPINB3, CAST, CAV2, CEP57, POPDC3, LAMB3, GPM6B, PTGIS, MMP11, FBXO28, TGFBI, ERGIC2, ALOX5, CNIH4, ARID4A, WDR26, ELF3, CXCL12, CRIP2, EPHB2, REEP5, RIOK3, PSD3, PLEKHA5, TRIM14,
PELI1, FILIP1L, RECQL, PLIN3, TBC1D9, ABCA8, IL6ST, BTG2, AZIN1, IDH2, GABRE, PRKAR2B, EMP1, RIPK4, CCL21, IL1RN, ESRP1, TTC9, NBL1, CLDN3, ELF1, RBMS1, FZD10, MYB, CES1,
FGFBP1, SEC62, SRPX2, BIRC3, CEL, SDC2, CAV1, HECA, DPEP1, FAM3C, DEPDC1B, NPY, GLB1L2, HBP1, MECOM, CYP4B1, CDC14B, DEGS1, NID1, CXCL13, SYT1, CAMP, DEFB1, CDCP1, ZMYND8,
HSD11B1, GCC2, CEP68, BCL10, YAP1, EIF1AX, EMX2, ITGA2, HOXB6, TRAM1, DCHS1, WDR45, GRAMD1C, MLXIP, OLFML1, CYP39A1, THOC2, TRIM38, SPINT1, ALCAM, HEATR1, ADRA2A, CEACAM7
